Organism: Homo sapiens
Source: Harmonizome dataset CMAP Signatures of Differentially Expressed Genes for Small Molecules
Set type: small molecule perturbation
Association: gene-small molecule associations by differential expression of gene following small molecule perturbation
Measurement: gene expression by microarray

Increased expression (98):
ACAN, AKR1C1, AKT2, ALDH3B2, ANTXR1, ARHGAP44, ATXN3, BAIAP3, BMP1, BORCS6, C7, CDKN1C, CDO1, CFAP70, CHI3L2, CNTN1, CPB2, CRAT, CTSS, CXCR4, CYP2D6, DMPK, DPYSL4, DRD2, EFR3B,
ENPP1, EXOSC1, FAIM2, GADD45GIP1, GLRA1, GP5, GRIP2, GYPB, HDAC6, HFE, HPX, HTR1B, IL15, IL32, IRX5, ITGAM, ITPR3, KLRC3, LAMA4, LAMB4, LCOR, LTBP4, MED25, MGAT3, MTNR1A,
MUC3B, MYH3, NT5M, NUDT7, OR10H1, OR2F1, OR3A3, PCDHB1, PDE5A, PDLIM5, PGAP3, PHOX2B, PKNOX1, PLCH2, PNMA8A, PRKCB, RAB40A, RAPGEF5, REC8, REG1A, RIMS3, RNF126P1, RSPH14, RUNX1, SLC1A1,
SLC4A7, SLN, SPTBN5, SRSF5, SULT4A1, TAF5L, TASL, TDRD12, TGFB1, TNFSF10, TP53AIP1, TRAPPC9, TRMT9B, TTC12, VPS53, VSX1, WNT3, XYLT1, YIF1B, ZMAT4, ZMIZ2, ZNF3, ZNF609

Decreased expression (99):
- DOK5 (docking protein 5)
- SLC44A1 (solute carrier family 44 member 1)
- OGDHL (oxoglutarate dehydrogenase L)
- LYRM9 (LYR motif containing 9)
- ZNF76 (zinc finger protein 76)
- GPR21 (G protein-coupled receptor 21)
- MPP3 (MAGUK p55 scaffold protein 3)
- LIMD2 (LIM domain containing 2)
- ATAD5 (ATPase family AAA domain containing 5)
- TSPAN8 (tetraspanin 8)
- PTGS2 (prostaglandin-endoperoxide synthase 2)
- RASL11B (RAS like family 11 member B)
- DIO3 (iodothyronine deiodinase 3)
- CCDC186 (coiled-coil domain containing 186)
- CDIP1 (cell death inducing p53 target 1)
- ZNF205 (zinc finger protein 205)
- GRTP1 (growth hormone regulated TBC protein 1)
- LAMC3 (laminin subunit gamma 3)
- RPL10L (ribosomal protein L10 like)
- SLC16A6 (solute carrier family 16 member 6)
- DSPP (dentin sialophosphoprotein)
- CLDN1 (claudin 1)
- NAA80 (N-alpha-acetyltransferase 80, NatH catalytic subunit)
- APH1B (aph-1B gamma-secretase subunit)
- ZNF334 (zinc finger protein 334)
- KLF13 (KLF transcription factor 13)
- PRPH (peripherin)
- COPZ2 (coat protein complex I subunit zeta 2)
- GNA14 (G protein subunit alpha 14)
- PGPEP1 (pyroglutamyl-peptidase I)
- KRT31 (keratin 31)
- CPPED1 (calcineurin like phosphoesterase domain containing 1)
- SEMA7A (semaphorin 7A (JohnMiltonHagen blood group))
- TNFSF18 (TNF superfamily member 18)
- PPP1R3C (protein phosphatase 1 regulatory subunit 3C)
- H2AC18 (H2A clustered histone 18)
- ERMAP (erythroblast membrane associated protein (Scianna blood group))
- GNG7 (G protein subunit gamma 7)
- ACOX2 (acyl-CoA oxidase 2)
- CRELD1 (CRELD disulfide isomerase 1)
- GABRB2 (gamma-aminobutyric acid type A receptor subunit beta2)
- RAC3 (Rac family small GTPase 3)
- DDX51 (DEAD-box helicase 51)
- TAOK1 (TAO kinase 1)
- NR1H4 (nuclear receptor subfamily 1 group H member 4)
- LRRC15 (leucine rich repeat containing 15)
- SPANXC (SPANX family member C)
- OLFML2B (olfactomedin like 2B)
- KIT (KIT proto-oncogene, receptor tyrosine kinase)
- RABL6 (RAB, member RAS oncogene family like 6)
- NLGN1 (neuroligin 1)
- MMP13 (matrix metallopeptidase 13)
- EPN1 (epsin 1)
- ART1 (ADP-ribosyltransferase 1)
- FBXO31 (F-box protein 31)
- ABI3BP (ABI family member 3 binding protein)
- ATP1A3 (ATPase Na+/K+ transporting subunit alpha 3)
- ITIH2 (inter-alpha-trypsin inhibitor heavy chain 2)
- CTC1 (CST telomere replication complex component 1)
- TRAPPC14 (trafficking protein particle complex subunit 14)
- ANXA10 (annexin A10)
- IL1RAPL2 (interleukin 1 receptor accessory protein like 2)
- PITPNM1 (phosphatidylinositol transfer protein membrane associated 1)
- GPR3 (G protein-coupled receptor 3)
- PACSIN3 (protein kinase C and casein kinase substrate in neurons 3)
- HDAC11 (histone deacetylase 11)
- ZNF629 (zinc finger protein 629)
- CCNK (cyclin K)
- ZNF385D (zinc finger protein 385D)
- S100A3 (S100 calcium binding protein A3)
- TH (tyrosine hydroxylase)
- GLS2 (glutaminase 2)
- RGCC (regulator of cell cycle)
- CRMP1 (collapsin response mediator protein 1)
- OR12D2 (olfactory receptor family 12 subfamily D member 2)
- RPRM (reprimo, TP53 dependent G2 arrest mediator homolog)
- ACSS3 (acyl-CoA synthetase short chain family member 3)
- IFI6 (interferon alpha inducible protein 6)
- PAQR6 (progestin and adipoQ receptor family member 6)
- HOXA6 (homeobox A6)
- ASPHD1 (aspartate beta-hydroxylase domain containing 1)
- NPIPB15 (nuclear pore complex interacting protein family member B15)
- HIVEP3 (HIVEP zinc finger 3)
- ARMCX4 (armadillo repeat containing X-linked 4)
- ADAP2 (ArfGAP with dual PH domains 2)
- SLAMF7 (SLAM family member 7)
- ADAMTS20 (ADAM metallopeptidase with thrombospondin type 1 motif 20)
- TRPM4 (transient receptor potential cation channel subfamily M member 4)
- GNG4 (G protein subunit gamma 4)
- ELAC1 (elaC ribonuclease Z 1)
- HNRNPA3P1 (heterogeneous nuclear ribonucleoprotein A3 pseudogene 1)
- CPZ (carboxypeptidase Z)
- ZNF446 (zinc finger protein 446)
- LHPP (phospholysine phosphohistidine inorganic pyrophosphate phosphatase)
- BICC1 (BicC family RNA binding protein 1)
- TEP1 (telomerase associated protein 1)
- CCNO (cyclin O)
- DNAI4 (dynein axonemal intermediate chain 4)
- APOL6 (apolipoprotein L6)

Gene list: 2,6-dimethylpiperidine-3806
